Set: CPC014 SKB 24H-BRD-A80960055-10.0
Species: Homo sapiens
Database: Enrichr library LINCS L1000 Chem Pert
Set type: genes differentially expressed after treatment with a drug or compound
Resource: https://clue.io/

Up-regulated or higher (19):
- EPS8 (EGFR pathway substrate 8, signaling adaptor)
- ARF6 (ARF GTPase 6)
- GABRA4 (gamma-aminobutyric acid type A receptor subunit alpha4)
- CCNE2 (cyclin E2)
- ATXN7L1 (ataxin 7 like 1)
- G3BP2 (G3BP stress granule assembly factor 2)
- GAS2 (growth arrest specific 2)
- AAGAB (alpha and gamma adaptin binding protein)
- NPBWR2 (neuropeptides B and W receptor 2)
- VIPAS39 (VPS33B interacting protein, apical-basolateral polarity regulator, spe-39 homolog)
- ABHD2 (abhydrolase domain containing 2, acylglycerol lipase)
- OTOF (otoferlin)
- APEH (acylaminoacyl-peptide hydrolase)
- GNAI3 (G protein subunit alpha i3)
- IGFBP1 (insulin like growth factor binding protein 1)
- GPATCH1 (G-patch domain containing 1)
- PTPN12 (protein tyrosine phosphatase non-receptor type 12)
- AKR1C1 (aldo-keto reductase family 1 member C1)
- PLXNB2 (plexin B2)

Down-regulated or lower (31):
AGPAT1 AKAP13 ALG12 ARSD AURKA BTD C2CD5 CALD1 CALU CASP1 CD207 CDC45 DYNLL1 FERMT2 GGCX GJB3 GNPAT HMOX1 HUS1 IL15 LOXL2 METRN MLN MRPS16 MTCL1
NOX4 NRTN PIN1 TAX1BP1 TMCO1 TNFRSF11B
